CHEMBL1902935
Homo sapiens, Enrichr library Proteomics Drug Atlas 2023

Set type: proteins whose abundance changes after treatment with a compound
Resource: https://www.nature.com/articles/s41587-022-01539-0

Up-regulated or higher (145):
ABCA3, ACSL4, ADAP2, AGPAT1, AGTRAP, ALG6, ALPK3, ANKRD22, AP1S2, AP1S3, ARHGAP23, ARHGAP44, ARL4A, AURKAIP1, AZGP1, BAHCC1, BCOR, BRI3BP, CCNA1, CFAP410, CFDP1, CLGN, CLIC6, CPEB4, CYB561,
DAD1, DBNL, DCDC1, DNA2, DNAH1, DNAH12, DOCK3, DOP1A, DTD1, DUOX1, E2F2, EEPD1, ENO1, EXT1, EYS, FAM161A, FAM20C, FOXM1, FOXP1, FRK, GRB14, GTF3C6, HAUS2, HHEX, HM13,
HNF4A, HOXA7, HPS4, HSPA1L, IER3IP1, IGFN1, IKZF5, ITGB2, KCTD17, KCTD21, KDM4C, KHK, KLHL21, KMT2B, LINS1, LMO4, LTBP1, LTN1, LYSMD3, MATR3, MCOLN2, MEF2A, MGST1, MLX, MSH5,
MVB12B, NABP1, NAGS, NDUFA11, NGFR, NPHP1, NR4A2, ORC3, OSER1, PAQR7, PBX3, PCLO, PCNX3, PCSK5, PIM1, PIP4P2, PLEKHF2, PLEKHN1, PREX1, PRRX2, PRUNE2, R3HDM4, RMDN2, RNFT2, RPL29,
SAT2, SATB2, SBSN, SCLT1, SELENBP1, SERINC3, SERPINB5, SESN1, SFI1, SH2B3, SHPRH, SLC25A26, SLC25A37, SLC25A39, SLC35F6, SLC38A7, SLC61A1, SLC7A5, STC2, STRIP2, SVIP, TCEANC2, TFPI, TMC4, TMEM64,
TMEM68, TNXB, TPRG1L, TRAIP, TRAPPC5, TRNP1, TSC22D2, TSKU, TUB, USP31, VSIG10, ZBED8L, ZBTB44, ZNF189, ZNF395, ZNF496, ZNF551, ZNF580, ZNF584, ZNF729

Down-regulated or lower (149):
- SPOPL (speckle type BTB/POZ protein like)
- CNST (consortin, connexin sorting protein)
- SLC27A1 (solute carrier family 27 member 1)
- STMN1 (stathmin 1)
- NRM (nurim)
- CSTF2 (cleavage stimulation factor subunit 2)
- LMTK2 (lemur tail kinase 2)
- NAA38 (N-alpha-acetyltransferase 38, NatC auxiliary subunit)
- PPP1R2B (PPP1R2 family member B)
- FBXL3 (F-box and leucine rich repeat protein 3)
- UFC1 (ubiquitin-fold modifier conjugating enzyme 1)
- PTPDC1 (protein tyrosine phosphatase domain containing 1)
- MOSPD3 (motile sperm domain containing 3)
- JPT1 (Jupiter microtubule associated homolog 1)
- SLX4IP (SLX4 interacting protein)
- NCOA1 (nuclear receptor coactivator 1)
- ARPP19 (cAMP regulated phosphoprotein 19)
- FRMPD3 (FERM and PDZ domain containing 3)
- IFI30 (IFI30 lysosomal thiol reductase)
- ZMYM5 (zinc finger MYM-type containing 5)
- PLA2G12A (phospholipase A2 group XIIA)
- RPE (ribulose-5-phosphate-3-epimerase)
- MYL3 (myosin light chain 3)
- COPS7B (COP9 signalosome subunit 7B)
- PALM3 (paralemmin 3)
- COA5 (cytochrome c oxidase assembly factor 5)
- KLHL17 (kelch like family member 17)
- ZNF410 (zinc finger protein 410)
- PLEKHJ1 (pleckstrin homology domain containing J1)
- TPM1 (tropomyosin 1)
- DAP (death associated protein)
- LIME1 (Lck interacting transmembrane adaptor 1)
- PMF1 (polyamine modulated factor 1)
- SERF2 (small EDRK-rich factor 2)
- MAP2K5 (mitogen-activated protein kinase kinase 5)
- CKM (creatine kinase, M-type)
- FTL (ferritin light chain)
- SPIN4 (spindlin family member 4)
- SYBU (syntabulin)
- GPATCH2L (G-patch domain containing 2 like)
- TXN2 (thioredoxin 2)
- ZC3H10 (zinc finger CCCH-type containing 10)
- PAFAH1B3 (platelet activating factor acetylhydrolase 1b catalytic subunit 3)
- FMNL3 (formin like 3)
- RNF5 (ring finger protein 5)
- ZBTB38 (zinc finger and BTB domain containing 38)
- PTTG1IP (PTTG1 interacting protein)
- SLC2A3 (solute carrier family 2 member 3)
- ETV6 (ETS variant transcription factor 6)
- VAV1 (vav guanine nucleotide exchange factor 1)
- TIMM10 (translocase of inner mitochondrial membrane 10)
- KIAA0753 (KIAA0753)
- TMSB10 (thymosin beta 10)
- BAIAP2 (BAR/IMD domain containing adaptor protein 2)
- BRK1 (BRICK1 subunit of SCAR/WAVE actin nucleating complex)
- COL14A1 (collagen type XIV alpha 1 chain)
- PLGRKT (plasminogen receptor with a C-terminal lysine)
- CD40 (CD40 molecule)
- TPM4 (tropomyosin 4)
- MCOLN1 (mucolipin TRP cation channel 1)
- PPARD (peroxisome proliferator activated receptor delta)
- NKX2-8 (NK2 homeobox 8)
- MCEE (methylmalonyl-CoA epimerase)
- DBF4 (DBF4-CDC7 kinase regulatory subunit)
- ZXDC (ZXD family zinc finger C)
- DMWD (DM1 locus, WD repeat containing)
- FSTL1 (follistatin like 1)
- ZNF449 (zinc finger protein 449)
- EIF4E2 (eukaryotic translation initiation factor 4E family member 2)
- TTYH3 (tweety family member 3)
- GTF2A1 (general transcription factor IIA subunit 1)
- PTMA (prothymosin alpha)
- ABHD18 (abhydrolase domain containing 18)
- DENND5A (DENN domain containing 5A)
- SRI (sorcin)
- IFIT1 (interferon induced protein with tetratricopeptide repeats 1)
- UPRT (uracil phosphoribosyltransferase homolog)
- ERICH5 (glutamate rich 5)
- FAT4 (FAT atypical cadherin 4)
- ENTPD2 (ectonucleoside triphosphate diphosphohydrolase 2)
- NEIL3 (nei like DNA glycosylase 3)
- TPM3 (tropomyosin 3)
- SP4 (Sp4 transcription factor)
- TROAP (trophinin associated protein)
- SLC11A2 (solute carrier family 11 member 2)
- PIGX (phosphatidylinositol glycan anchor biosynthesis class X)
- ZDHHC21 (zDHHC palmitoyltransferase 21)
- FAM221A (family with sequence similarity 221 member A)
- NOTCH3 (notch receptor 3)
- BBS9 (Bardet-Biedl syndrome 9)
- ZNF805 (zinc finger protein 805)
- PIP (prolactin induced protein)
- NFE2L1 (NFE2 like bZIP transcription factor 1)
- CR2 (complement C3d receptor 2)
- HSBP1 (heat shock factor binding protein 1)
- TTLL4 (tubulin tyrosine ligase like 4)
- ZFHX4 (zinc finger homeobox 4)
- IKBKG (inhibitor of nuclear factor kappa B kinase regulatory subunit gamma)
- PRSS12 (serine protease 12)
- KCTD18 (potassium channel tetramerization domain containing 18)
- CEP63 (centrosomal protein 63)
- HIVEP2 (HIVEP zinc finger 2)
- ZSCAN5A (zinc finger and SCAN domain containing 5A)
- TSPYL2 (TSPY like 2)
- TRMT2B (tRNA methyltransferase 2B)
- IL17RB (interleukin 17 receptor B)
- MROH6 (maestro heat like repeat family member 6)
- ARID5B (AT-rich interaction domain 5B)
- HAPLN3 (hyaluronan and proteoglycan link protein 3)
- PFDN4 (prefoldin subunit 4)
- GUK1 (guanylate kinase 1)
- PLXNB1 (plexin B1)
- THAP3 (THAP domain containing 3)
- CCDC110 (coiled-coil domain containing 110)
- CFD (complement factor D)
- ATG14 (autophagy related 14)
- ZNF337 (zinc finger protein 337)
- PHLDA3 (pleckstrin homology like domain family A member 3)
- CYP4V2 (cytochrome P450 family 4 subfamily V member 2)
- TMED1 (transmembrane p24 trafficking protein 1)
- UNC80 (unc-80 subunit of NALCN channel complex)
- HMGN4 (high mobility group nucleosomal binding domain 4)
- ERH (ERH mRNA splicing and mitosis factor)
- TRIM62 (tripartite motif containing 62)
- SLC35A3 (solute carrier family 35 member A3)
- ZNF296 (zinc finger protein 296)
- FAM13A (family with sequence similarity 13 member A)
- GPATCH11 (G-patch domain containing 11)
- DBI (diazepam binding inhibitor, acyl-CoA binding protein)
- GON7 (GON7 subunit of KEOPS complex)
- TAF1C (TATA-box binding protein associated factor, RNA polymerase I subunit C)
- MITD1 (microtubule interacting and trafficking domain containing 1)
- ZNF385B (zinc finger protein 385B)
- TMOD1 (tropomodulin 1)
- AOC1 (amine oxidase copper containing 1)
- FADS3 (fatty acid desaturase 3)
- SON (SON DNA and RNA binding protein)
- CCDC57 (coiled-coil domain containing 57)
- SIGIRR (single Ig and TIR domain containing)
- NDFIP1 (Nedd4 family interacting protein 1)
- PCBD2 (pterin-4 alpha-carbinolamine dehydratase 2)
- PRG4 (proteoglycan 4)
- FBXO44 (F-box protein 44)
- NAV2 (neuron navigator 2)
- LAMA5 (laminin subunit alpha 5)
- METAP2 (methionyl aminopeptidase 2)
- UBL7 (ubiquitin like 7)
- MAST3 (microtubule associated serine/threonine kinase 3)
- RASGRP2 (RAS guanyl releasing protein 2)
